Organism: Homo sapiens
Source: PTMsigDB
Category: sites that change under a drug in P100 assays

Proteins with sites that go up (56):
- AFAP1L1 (actin filament associated protein 1 like 1): S745 up
- ALS2 (alsin Rho guanine nucleotide exchange factor ALS2): S1335 up
- ANKS1A (ankyrin repeat and sterile alpha motif domain containing 1A): S647 up
- BAG3 (BAG cochaperone 3): S173 up; S279 up
- BCLAF3 (BCLAF1 and THRAP3 family member 3): S15 up
- C9orf78 (chromosome 9 open reading frame 78): T253 up
- CBS (cystathionine beta-synthase): S199 up
- CDK1 (cyclin dependent kinase 1): Y15 up
- CDK2 (cyclin dependent kinase 2): Y15 up
- CDK3 (cyclin dependent kinase 3): Y15 up
- CEP170B (centrosomal protein 170B): S492 up
- CRACDL (CRACD like): T837 up
- CSNK2B (casein kinase 2 beta): S209 up
- DAB2IP (DAB2 interacting protein): S978 up
- DST (dystonin): S1382 up
- EIF4ENIF1 (eukaryotic translation initiation factor 4E nuclear import factor 1): S587 up
- EIF4G1 (eukaryotic translation initiation factor 4 gamma 1): S1187 up
- ERBIN (erbb2 interacting protein): S857 up
- GFPT1 (glutamine--fructose-6-phosphate transaminase 1): S261 up
- IBTK (inhibitor of Bruton tyrosine kinase): S1045 up
- INF2 (inverted formin 2): S359 up; S589 up
- LIG1 (DNA ligase 1): T195 up
- LIN54 (lin-54 DREAM MuvB core complex component): S310 up
- LMNA (lamin A/C): S277 up
- LMNB1 (lamin B1): S391 up
- MAP1S (microtubule associated protein 1S): S582 up
- MAP3K11 (mitogen-activated protein kinase kinase kinase 11): S524 up
- MATR3 (matrin 3): S188 up
- MISP (mitotic spindle positioning): S394 up
- MLLT1 (MLLT1 super elongation complex subunit): S475 up
- NCBP1 (nuclear cap binding protein subunit 1): S22 up
- NHSL1 (NHS like 1): S328 up
- NUMA1 (nuclear mitotic apparatus protein 1): S1225 up
- NUP93 (nucleoporin 93): T766 up
- PPIG (peptidylprolyl isomerase G): S356 up
- PTGES3 (prostaglandin E synthase 3): S113 up
- RALBP1 (ralA binding protein 1): S29 up
- RPS3 (ribosomal protein S3): T220 up
- RRP15 (ribosomal RNA processing 15 homolog): T104 up
- RSL1D1 (ribosomal L1 domain containing 1): S361 up
- SF3B1 (splicing factor 3b subunit 1): T223 up
- SMARCA5 (SNF2 related chromatin remodeling ATPase 5): S116 up
- SUGP1 (SURP and G-patch domain containing 1): S485 up
- TBC1D15 (TBC1 domain family member 15): S205 up
- TK1 (thymidine kinase 1): S13 up
- TLE1 (TLE family member 1, transcriptional corepressor): S286 up
- TNIP1 (TNFAIP3 interacting protein 1): S266 up
- TOP2B (DNA topoisomerase II beta): S1581 up
- TP53 (tumor protein p53): S315 up; S392 up
- TPD52L2 (TPD52 like 2): S166 up
- UGP2 (UDP-glucose pyrophosphorylase 2): S448 up
- VIM (vimentin): S42 up
- YTHDC2 (YTH N6-methyladenosine RNA binding protein C2): S1221 up
- ZNF185 (zinc finger protein 185 with LIM domain): S465 up
- ZNF687 (zinc finger protein 687): S253 up
- ZNF740 (zinc finger protein 740): S44 up

Proteins with sites that go down (77):
- ACIN1 (apoptotic chromatin condensation inducer 1): S838 down
- AFDN (afadin, adherens junction formation factor): S1799 down
- AFF1 (ALF transcription elongation factor 1): S750 down
- AFF4 (ALF transcription elongation factor 4): S814 down
- AHNAK (AHNAK nucleoprotein): S135 down
- AHNAK2 (AHNAK nucleoprotein 2): S593 down
- ANP32A (acidic nuclear phosphoprotein 32 family member A): S17 down
- ARFGEF1 (ARF guanine nucleotide exchange factor 1): T48 down
- BIN1 (bridging integrator 1): S331 down
- C1orf116 (chromosome 1 open reading frame 116): S580 down
- CAP1 (cyclase associated actin cytoskeleton regulatory protein 1): S308 down
- CCDC88A (coiled-coil and HOOK domain protein 88A): S1702 down
- CDC42EP3 (CDC42 effector protein 3): S100 down
- CEP128 (centrosomal protein 128): S1008 down
- CLDN12 (claudin 12): S231 down
- DNTTIP1 (deoxynucleotidyltransferase terminal interacting protein 1): S161 down
- DSN1 (DSN1 component of MIS12 kinetochore complex): S58 down
- EEPD1 (endonuclease/exonuclease/phosphatase family domain containing 1): S25 down
- EFS (embryonal Fyn-associated substrate): S298 down
- EPB41L2 (erythrocyte membrane protein band 4.1 like 2): S598 down
- FAM111A (FAM111 trypsin like peptidase A): S62 down
- FOSL2 (FOS like 2, AP-1 transcription factor subunit): S200 down
- GPATCH8 (G-patch domain containing 8): S1009 down
- GPRIN1 (G protein regulated inducer of neurite outgrowth 1): S615 down
- GPS1 (G protein pathway suppressor 1): S474 down
- H1-3 (H1.3 linker histone, cluster member): T147 down
- H1-5 (H1.5 linker histone, cluster member): S18 down
- HSPB1 (heat shock protein family B (small) member 1): S15 down; S82 down
- IGF2R (insulin like growth factor 2 receptor): S2409 down; S2484 down
- KTN1 (kinectin 1): S75 down
- LARP1 (La ribonucleoprotein 1, translational regulator): S521 down
- LRRC1 (leucine rich repeat containing 1): T480 down
- MACC1 (MET transcriptional regulator MACC1): S74 down
- MAP2K4 (mitogen-activated protein kinase kinase 4): S80 down
- MAP7 (microtubule associated protein 7): S202 down
- MAP9 (microtubule associated protein 9): S15 down
- MEPCE (methylphosphate capping enzyme): S217 down; T213 down
- METTL14 (methyltransferase 14, N6-adenosine-methyltransferase non-catalytic subunit): S399 down
- MSL1 (MSL complex subunit 1): S126 down
- MYBBP1A (MYB binding protein 1a): S11 down
- NAB2 (NGFI-A binding protein 2): S171 down
- NOLC1 (nucleolar and coiled-body phosphoprotein 1): S538 down
- NPM1 (nucleophosmin 1): T199 down
- O15320: S635 down
- PAK4 (p21 (RAC1) activated kinase 4): S181 down
- PALLD (palladin, cytoskeletal associated protein): S893 down
- PLEC (plectin): S1721 down; S21 down
- PPP1R12A (protein phosphatase 1 regulatory subunit 12A): S507 down
- PUM1 (pumilio RNA binding family member 1): S209 down
- RELL1 (RELT like 1): T261 down
- REPS1 (RALBP1 associated Eps domain containing 1): S709 down
- RGPD3 (RANBP2 like and GRIP domain containing 3): T800 down
- SAMD4A (sterile alpha motif domain containing 4A): S183 down
- SLC4A7 (solute carrier family 4 member 7): S1109 down; S242 down
- SLTM (SAFB like transcription modulator): S421 down
- SNIP1 (Smad nuclear interacting protein 1): S52 down
- SRGAP3 (SLIT-ROBO Rho GTPase activating protein 3): S919 down
- SRRM1 (serine and arginine repetitive matrix 1): S874 down
- SRSF11 (serine and arginine rich splicing factor 11): S449 down
- STAT3 (signal transducer and activator of transcription 3): Y705 down
- SUPT5H (SPT5 homolog, DSIF elongation factor subunit): S666 down
- SYNPO2 (synaptopodin 2): S611 down
- TBC1D4 (TBC1 domain family member 4): S341 down
- TC2N (tandem C2 domains, nuclear): S168 down
- TERF2 (telomeric repeat binding factor 2): S365 down
- TLN1 (talin 1): S425 down
- TMEM131 (transmembrane protein 131): S1155 down
- TMEM40 (transmembrane protein 40): S137 down
- TMPO (thymopoietin): S306 down
- TOMM70 (translocase of outer mitochondrial membrane 70): S91 down
- TOR1AIP1 (torsin 1A interacting protein 1): T220 down
- TPM2 (tropomyosin 2): S283 down
- TRIM33 (tripartite motif containing 33): S1119 down
- WASHC2A (WASH complex subunit 2A): S498 down
- YTHDC1 (YTH N6-methyladenosine RNA binding protein C1): S424 down
- ZC3H11A (zinc finger CCCH-type containing 11A): S290 down
- ZDHHC5 (zDHHC palmitoyltransferase 5): S380 down

Signature: BYL719
